Gene set: Mef2B Ebf1 Il6R Bound GSE73887 1
Species: Homo sapiens
Database: Enrichr library RNAseq Automatic GEO Signatures Human
Study: GSE73887
Set type: genes differentially expressed between conditions of a GEO RNA-seq study

Up-regulated or higher (250):
TVP23C, SHROOM3, LCT, MREG, USP53, IL18R1, NTNG1, PRRX1, MCOLN2, ZP4, PCNX2, PRSS51, HLA-DQA2, DOCK9, SBSN, TWF1, MMP24OS, PEX26, DENND2C, TNXB, MISP, EYA4, TPO, PFKFB2, ADGRF4,
HCG22, ITIH3, SERTAD4BP, SPRYD4, RGS9, AC240274.1, SUMF1, DICER1, DTX4, MINAR2, CPA2, SCAND2P, OLFM3, ZNF154, MUC4, RP11-801G16.2, EIF4A2, MAP9, AKR1C2, PRKD1, BTBD8, CCND1, SLC6A4, FKBP14, PTPN20CP,
ZNF506, DDIT3, ATP7B, CRK, RP11-553P9.1, AC005477.1, FAM174B, FZD3, RP1-152L7.5, NLRP10, FANK1, DLGAP2, CLIC2, EPHB4, NFKBIZ, TAF13, FNBP1L, USP17L9P, COL7A1, MOGAT2, ST14, NEDD1, CD36, PDGFRA, ENPP5,
ASAH2B, VCP, TSPAN12, CD83, SAMTOR, MMP9, SCAND3, CROT, RPL21P18, RAB12, NEB, MTCO1P12, FEM1A, ATP9A, CYP2U1, VPS54, BMP2K, TIMD4, ADAM28, PRRT2, HMGB1P17, BMS1P7, SHROOM4, HGF, RP11-181C21.4,
ABAT, ATG14, HDAC9, CD200R1L, PDE4DIP, PRAME, TMEM132B, AC004813.1, SOX2, HS3ST2, PMEPA1, TMEM120B, HMCN1, ABCA9, MPZL3, SORT1, ADAMDEC1, RASSF4, F11R, AGAP6, IGF2BP2, TNIP3, RBM11, NCAN, USP17L2,
GSTT1, CCDC181, GRAMD1B, ABCA5, SERPINB7, MCF2L2, FILIP1L, NHLH1, NAP1L4P1, TFRC, BCL2L14, EVC, CRPPA, IVL, TMEM265, DSG4, REXO2, RGPD5, AC013461.1, CD226, IL1R2, GOLGA4, GGTA1P, ITIH5, VN2R1P,
WDFY3, ZNF608, TMEM134, SERPINB6, SLC6A14, MT-CO1, MAP4K3, TNFSF13B, ST3GAL6, PPEF2, PRUNE2, CHIC1, SLC6A13, CACNA1C, MEST, YIPF6, SPIN3, CRYBG3, FAM171B, STX3, OCA2, ZNF605, AKR1C1, ZNF75A, ZNF814,
CCR7, PTPN13, ADGRB1, SCAMP1, BEX2, MFN1, DHRS2, SPTB, PLLP, FATE1, CCDC144A, PIK3C2A, EGLN1P1, MYCL, CTD-3074O7.11, NRSN1, USP41P, ABCA6, SLC44A1, ZDHHC23, AKT2, IGSF3, NCKAP1, DGKI, ZNF429,
USP17L11, TUBB2A, ELOVL7, DNAI4, ARPC1A, DACT3, SHTN1, RP11-307N16.6, MUCL3, KIAA0513, TBC1D30, CD80, RP1-228H13.1, LAMTOR3, CLDN16, SNX11, RCN1, ZNF287, CPEB1, TSPAN11, TUBA8, LILRA3, RUBCNL, CCR4, ZC3H12C,
ANKRD26P1, EDN1, CFLAR, IL6ST, VCAN, USP17L22, OST4, CGNL1, ADGRV1, PPFIBP1, CRYZ, DCTN4, NRG4, PIEZO2, JADE3, TLCD5, FGF2, TDRD12, C17orf58, CTTN, RNFT1, EEF1A1P33, MAP7, CXCL10, ITK

Down-regulated or lower (250):
TICRR, RAD54L, MACROH2A1, DTNB, CORO1C, MOB1A, CTB-133G6.1, DCK, HMGCS1, PACSIN3, OAS3, LMNB2, PLCB2, SYPL1, KANK2, SIPA1, SYK, POGLUT3, TNFRSF13C, F13A1, SPTBN1, MKI67, BTNL9, PRKDC, EBP,
ALOX5, H3C13, CSK, PCNP, MSN, PLAAT4, FLNA, CHL1, SMIM11B, VIM, NUP210, ABCC4, ANP32B, FASN, CDCA7, ARHGAP9, SNX25, HNRNPD, MTHFD1L, CTD-2207O23.3, SYNGR1, TMEM154, KIF2C, H2AC17, H1-2,
ACSF2, MCAM, H1-3, MYO18A, INCENP, STMN1, HK2, ABCG1, PTP4A3, FAM20B, CBX5, EIF4EBP1, PDLIM1, RCSD1, ELOVL6, SMARCA4, CYRIB, HNRNPA1, FADS1, STOM, TMEM123, NCAPG2, SUN2, CR1, FADS2,
RMI1, VPREB3, CBFB, MEF2B, ATP1A1, PCED1B, COTL1, GLT1D1, RASSF5, PEDS1-UBE2V1, MAPK1IP1L, RP1-34B20.21, RRAGC, JHY, RNF157, LIG1, SCD, FAM117B, CDCA7L, LAMC1, H2BC11, POLD1, VASP, RP11-632C17__A.1, KIAA0930,
TANC1, PIK3C2B, ACLY, LBH, AKT1, BHLHE22, ACSL1, H3C3, H2AC14, QPRT, DNMT1, GNB1, IQGAP2, RNASE6, PHGDH, ACAP1, IPO8, RAD21, H2AC20, TLE3, CAPN2, GDF11, ITGB2, H1-4, FEZ1,
EMP3, HNRNPA3P6, RP11-432B6.3, SEPTIN6, TBC1D5, RP11-298I3.5, C12orf75, TYMS, PHF19, H2AC8, ADD3, RP11-159D12.5, SBF1, CASP8AP2, HMGB2, C5, TLK2, NUCKS1, LMNB1, PLRG1, PRR11, CD99, CD79B, LBR, CT45A5,
CRTAP, DBI, MYO1F, CKAP2L, ACACA, KIF21B, CDKN2D, CNPY3, SLC1A5, SKA2, ALDH9A1, GNG2, IQGAP1, SSH2, TCF19, CLMN, WDFY4, CD22, MCM6, RBBP7, RAB11FIP4, ACSL3, ARHGEF6, INSIG1, PLAC8,
TMEM135, ALDH1L2, CPXM1, RP11-641D5.1, NUSAP1, SNX22, HCAR3, PLXNC1, NCAPD2, NUP160, APOBEC3B, TK1, DIAPH3, MYC, TBL1X, CORO1A, FDFT1, TNFSF11, ITPR3, PTAFR, SLC7A1, SQLE, MTHFD1, RTN3, ARPC3,
SREBF1, RNASEH2B, ERP29, FGD2, LMO2, EXOC2, CHI3L2, H2BC5, RP11-162P23.2, OSBPL11, UHRF1, ACSS1, HMGB1P5, TTC7A, SMC1A, CDCA8, RAB31, GJC1, NCF4, KIFC1, CTNNA1, CIT, STAP1, FCMR, BLOC1S5,
RP11-514P8.7, SPC24, PAG1, NEMP2, PTMA, NF2, RMI2, ABLIM1, PTPN6, CYBB, SNX29P1, TBC1D14, S1PR2, TOP2A, PSAT1, LDLR, MYO7B, SLCO4C1, H2AC6, MYBL1, PTPN11, AHNAK, SH2D3C, TLN1, DOCK2
